Organism: Mus musculus
Source: Enrichr library Microbe Perturbations from GEO
Set type: genes differentially expressed after infection
Resource: http://www.ncbi.nlm.nih.gov/geo/

Up-regulated or higher (325):
Samhd1, Fbxl4, Stk39, Arv1, Gca, Tlr13, Cd99, Phlda3, Prdx5, Batf2, Parp9, Cd177, 4933412E12Rik, Nsun2, Cat, Il18rap, Prkab2, Slc40a1, Relb, Mlkl, Mettl9, Cd3e, Retnlg, Fgl2, 2900011L18Rik,
Usp18, Sftpd, Tars3, Mospd1, Qsox2, Ifitm2, Slc12a9, Pnkp, Ms4a6c, Upp1, Irf1, F7, Fpr2, Itpkc, Rora, Icos, Stat2, Mrtfa, Pilra, Ephx1, Igfbp6, Samd10, Syk, Il13ra1, Gbp7,
Gm5150, H2-T22, Arid5a, E330037I15Rik, Lime1, Aif1, Klra17, Lilrb4b, Col16a1, 2810455B08Rik, Dlat, Scarf1, Adcy4, Sipa1l2, Gpc1, Tnfsf14, Stfa2, Parp12, Itfg2, Mical1, Trip6, Ms4a6b, Coxfa4l3, Cav1, Ier5l,
Ca2, Ctdspl, Dgat1, Il1r2, Asns, Ubxn11, Rims3, Asprv1, Pkd1l3, Csf3r, H2-M3, B130055M24Rik, Slc14a1, Abi3, Scnn1a, Gbp3, Psat1, Prg2, Msrb1, Chil4, Cxcr2, Fam177a, Gvin1, Iigp1b, Vipas39,
Flt1, Trafd1, Cxcr3, Fblim1, Topbp1, Dhx34, Wdr26, Id3, Slc35d2, H2-K1, Fgr, Fam131a, Vamp5, Abcb4, Insl6, Cib2, Tmed2, Gyg1, Fkbp1b, Arg2, Tns3, Cercam, Stoml2, Cxcr1, Slc25a25,
Fbxw17, Anxa1, Wdr37, Aatk, Spring1, Saa3, Epha2, Osbpl11, Itgb7, Dbp, H2-DMa, Calhm6, Mtg2, Hcar2, Slc2a6, Slc26a6, Dusp28, Capn5, Zfp825, Plbd1, Wars1, Gpr141, Tlr6, Olfm1, Xdh,
Chil3, Clec4a1, Tepsin, Parp8, Tap1, Ireb2, Sp140l2, Lcn2, Cxcl1, 2510010K19Rik, Mmp9, Myd88, Slc25a14, Sftpc, Oas1b, Cybb, Cxcl10, Gvin-ps2, Hdac9, Nlrp12, Arhgap23, Arrdc4, Cfb, H2-Ab1, Xylt1,
Hoxb4, Pilrb1, Tmem19, Atp6v1b2, Prelid1, Tfrc, Tgtp1, Trem3, Il1b, Ctnnbip1, Engase, Myo1f, Iigp1c, Ltf, Acod1, Ndufb5, 1600014C10Rik, H2-Q6, Lacc1, Lrg1, Amdhd2, Lax1, Gbp2, Ptprc, Hp,
Adgrg3, Cxcl9, S100a9, Jaml, Gm14270, Tex14, Wdsub1, Slfn1, Cd300lf, Tor3a, Nlk, Bambi-ps1, Rasa4, Rab27a, Vps37c, Clec7a, Flt3l, Ccl5, Htra2, Sec23ip, Pnpla1, Impa2, Klrg1, Ubxn8, H1f2,
Mad2l2, H2-T10, Ly6c1, Sirpb1a, Oasl2, Ccm2l, Pdk1, Sdhd, Sorl1, Mettl25, Slc31a2, Rragd, Rgs12, Specc1, Cdkn1a, Casp4, Aoah, Camp, Ifi47, Cmas, Chi3l1, Ttll1, Rfk, Pigs, Psmb9,
Ifit1bl1, Ms4a6d, Itga2, Armh3, Ppp1r3d, Gbp2b, Ptafr, Zfp457, Sik1, Fuca1, Slc45a4, Marveld1, Cpq, Prr5l, Mark3, H2ac6, Slc15a3, F10, A430042F24Rik, Irgm2, Zfp1006, Acsl1, Aftph, Trip10, Treml6,
Stfa1, Mapk13, Cstdc4, Fam167a, Rnf213, Bhlhe40, Pheta1, Mpi, Metrnl, H2-Q7, Castor1, Nudt4, S100a4, Ccdc61, Casp1, Asb17os, Ccdc97, Eng, LOC432459, Znrf1, Ntng2, Dram1, Enpp5, Defb25, Ltb4r1,
Mta1, Zdhhc18, Sqor, Sirpa, Pi16, Zfp58, Ermard, Fpr1, Fcgr4, Pwp1, Sema4a, Alg10, Nars1, Jak1, Pglyrp1, H2-T5, H2-Q8, B4galt7, C130050O18Rik, Plxnb2, Ifi205, Glrx, C130057N11Rik, Socs3, Sit1

Down-regulated or lower (275):
Cxcl13, Entpd4, Hdhd2, Abcc3, Bgn, Parp16, Fbxl22, Mup2, Dmac2l, Ift70b, Zfp770, Cbr2, Cd63, Max, Cnot9, Ccl4, 2810001G20Rik, St13, Rps4l, Adck5, Manea, H2ac8, Mterf1b, Thbs1, Fkbp11,
Tada1, Sirt4, Stom, Tjp3, Pebp1, Rtl8b, Ppfibp2, Bod1, Klra1, 2310075K07Rik, Coa7, S100a5, Apoa1, Slc39a1, Tg, Stambpl1, Hsph1, 5430416N02Rik, Slc17a9, Arl3, Mtg1, Dctd, Trgv4, Pus3, Cep68,
Fkrp, Tssk2, Ptgr2, Nudt1, Adgra3, Polr3g, Pdgfa, Cpe, Acer2, Gpx2, Pum3, Zfp865, Lynx1, Oosp2, Poli, Sympk, Ptrh2, Cimap3, A930026I22Rik, Rpp38, Tmem107, Vegfb, Casp2, Fam219b, Commd9,
Slain1, Stab1, Rps23rg1, Ccdc90b, H4c14, Psmc3ip, Chst7, Amz1, Ccr3, Slc15a2, Tenm4, Erich2, Polr1c, Tppp, Slc27a3, Gpr83, Ctsf, Bmal1, 4930486L24Rik, Mx2, Egr1, Mrpl55, Il13, Prickle1, Rsbn1l,
Wnt2, Slc7a8, Med21, Nprl2, Cd28, Sf3a2, Cd209b, Pex16, Srp68, Pcid2, Nucleolin, Hsf2, 2210011G09Rik, Runx1t1, Zfp747, Wrap53, Mepce, Cul4b, Rbm15, Tmem41a, Dtd1, Stim2, Asz1, Als2, Comtd1,
Chd1, Apoc1, Cd209d, Ccdc51, Tpsb2, Gne, Mrpl35, Top6bl, Slc27a2, Gpatch4, Reep6, Gm9958, Cited4, Cenpv, Cma1, Akap17b, B230219D22Rik, Susd1, Slc25a15, Erdr1x, Dkkl1, Nop10, Bloc1s4, Pbk, Nfkbid,
Adarb1, Mettl25b, Grpel2, Lgals4, G0s2, Tmem74bos, Rbm18, Abhd14b, Adk, Sgta, Thoc3, Oosp1, Nop14, Hbq1b, Ttr, Tmem273, Lrrc51, Meaf6, Myl12a, Mras, Serpinb2, Atp8b2, Hspbp1, Ppan, Zc3h12d,
Spag7, Mtmr4, Aldh6a1, Fkbp5, Baz2b, Axin2, Pum1, Fmc1, Ftl1, Dhx37, Tob1, Mup1, Tubb2a, Apoe, Chrnb1, Fos, Tmem135, Tespa1, Cdkn1c, Pcmtd1, Fam131b, Apoa2, AA415398, Pard6g, Xk,
Pcyt1b, D130007C19Rik, Ptcd3, Nop9, Hbq1a, Pqbp1, Timd4, Macrod1, Atpsckmt, Tmem250, Il2rb, 2210037E17Rik, Lrrc8c, Cpa3, 4930481A15Rik, Brap, Scgb1c1, Lhpp, Mtif3, Slc16a7, Slc39a9, Ipp, Desi1, 0710007G10Rik, Tmie,
6820431F20Rik, Hectd1, Fxyd6, Vsig4, Rps13, Bmi1, Kif21b, Matr3, Emsy, Shank3, Wdr55, Fosb, E430026H10Rik, Ppp1r3f, Cep170, Foxq1, Dnase1l3, Dguok, Klk1, Fbxo25, Bean1, Tceal8, Sorcs2, Sh2d6, Ncbp2,
Slc34a1, Gm14964, Ankrd13c, Thap12, Twnk, Tspan2, Cd163, Cma2, Capn10, Nle1, Sergef, Plcd3, Lsmem1, Gm11696, Stard13, Tbc1d10a, Yap1, Ddx19b, Zcwpw1, Ufd1, Wbp4, Eef2k, Fscn1, Frmd8, Jdp2

Set: Burkholderia pseudomallei_mouse_blood_GSE61106_microbe:285
Study: GSE61106
